Organism: Homo sapiens
Source: Harmonizome dataset NIBR DRUG-seq U2OS MoA Box Gene Expression Profiles
Set type: drug perturbation
Association: gene-drug perturbation associations by differential expression of gene following drug perturbation
Measurement: gene expression by RNA-seq

Increased expression (1207):
SLC3A2 UPP1 EEF1D SQSTM1 CDPF1 FTH1 EIF1 TRIB3 RACK1 IL33R VIM OSER1 ATP6V0B GDF15 RPS2 RPL19 PFDN2 SPRR2D RPL4 CCND2 ITM2C ATF4 DDIT3 RPL3 TIMP1
RPL7A EIF3D RPL12 RPSA DCDC2C OCIAD2 CEBPG ZNF593 RPL13A TMBIM6 AVPI1 CD44 RPL29 RPS18 SPINK1 YBX3 TNFRSF12A RSL24D1 MRPL13 MT2A MMP3 FTL CEBPB RNF114 NUPR1
MTHFD2 PHLDA2 AEN ASNS SLC1A5 SNU13 PRR9 NOP53 TOMM5 RNASE1 MAFF BEST1 RPL5 ACTG1 NBEAL1 PLK3 CD63 PPP1R15A SNX5 MYC RPS8 CREB5 KIFC3 COTL1 RPS19
RPL8 RPL37 EIF3L SPRR2A RPL26 ANKRD1 SERF2 PIM3 CCL3L1 ATP5MC2 SIKE1 FLCN PLEKHB2 RPL10A CCL3 IRF2BP2 CLIC1 PFDN5 EIF3K NOP10 PDS5A RPLP2 RBCK1 JUND COX6A1
RPS13 SLC2A1 GADD45A PABPC4 CUL4A UBALD2 URGCP-MRPS24 SERP1 PLAUR SLC25A6 FBL SLC25A5 HSPA9 SPNS1 RPL15 RPL27A UXT RPL23 UBE2D3 RPL9 STX3 CDC42EP1 DUSP3 EEF1A1 BAG1
COX4I1 NOB1 TPT1 GMNN SSR3 HLA-B RPS4X UBC RPL32 ESM1 RNF145 RPS24 FHL2 COPRS PEA15 RPS10 RELB HERPUD1 DUSP12 BBC3 NACA ACTR10 PPIB UQCRH TNFAIP3
PUF60 PCID2 PTPRK IMP4 GNPDA1 POLR3D SOD2 NANS LAMTOR5 GPX4 MAP1LC3B DDTL RPL22 ABL2 COQ8A CEP76 PCMT1 NOL7 KHDRBS3 NFKBIA CIAO2B PPP3CA NME2 KCMF1 EPHA2
EIF4EBP1 PRMT1 RPL22L1 MPLKIP MYL12B SPANXN5 CCT4 TOMM20 SLC2A3 RPL6 FLNC UCK2 SH3BP4 EIF3F NR4A1 RAB5IF HNRNPF EIF3H OSGIN1 AREG RPS5 SPSB3 BCL7B CSNK2B SLC25A21
ZNF598 HKDC1 PTX3 REV3L TKT B4GALT3 COX7A2L RPS11 MAP2K3 SPRR2B EEF1B2 EXT1 LTAP1 MAFG PQBP1 COX5A RSL1D1 EGFL7 GSTP1 RPP21 CCN2 WDR1 DUSP7 VGF N4BP3
NDUFB9 USP36 PYCR1 SLC22A15 TRMT112 DUSP2 RPS9 AGO2 DAND5 SERPINE1 PABPC1 ETV4 ARHGEF2 POTEJ ZNRD2 ATF3 CCDC50 ESRRA NOP2 UBA52 TMEM167B POTEF LURAP1L C15orf61 EEF1AKMT4
CCT3 NFKBIE EIF4B ZNF581 HEBP2 NLE1 MED8 SMIM13 RPL31 MRPS16 SFTPA2 RPS25 AHCY PXDC1 SAT2 POLR1E CCNI ZPR1 RPS3A CREBRF CERS6 SPHK1 MAP1LC3B2 SRXN1 MDH2
FOSL1 NEURL3 TBC1D25 DERL1 DVL1 MAD1L1 CSRP1 RPS6 MYCT1 NECTIN4 UFM1 AMFR MSANTD3 CASP4 CYSTM1 TMED3 KRT17 LARP6 CTU1 ALDH9A1 BEX2 RPS12 SACK1G RPL7 LTBR
SMAGP BID RNPS1 MTHFD1L SESN2 CD55 SLC25A38 CXCL8 SF3A1 AUP1 PFN1 LCE1B EMC8 DSEL GLIPR1 SLC20A2 ZNF706 RPLP1 SRF KLHDC7B SSR2 RAB7A ERC2 NQO1 PRDX5
EIF3M HSPA5 TOLLIP NUDT21 OSCAR PSMB4 NDRG1 RPL36 NR1D1 CTDNEP1 YKT6 MRPS15 YWHAB SYPL1 IL24 ATP6V1F TMEM39A RORA RRAD E2F4 MC5R LY6E RPL11 GHITM RPL41
SLC25A3 NFIL3 ERCC1 SCG5 MCTP1 GATAD2A VGLL3 HMGA1 WBP2 NFYC STRN4 MAPKAPK3 ATP5F1B RRP12 PDCD11 SLC6A8 SNX8 NRBP1 DGKI MKNK2 NPM1 CCNB1IP1 LGALS3 DAGLB EIF2B2
HLA-E WDR74 EMC3 ATG101 BHLHE40 CENPN ALG3 KCNH8 PSMC4 RAB39B PSMB3 ZFAND3 CCDC174 HSPB8 NME1-NME2 DHRS3 BYSL CLK3 POLR1D GPR176 RPL38 ARF1 BOLA2B C11orf68 SH3RF2
HRK LAMB3 KLF3 ALKBH2 SND1 NR0B1 SLC52A2 SAAL1 CDV3 RAB10 RPS27A AIMP2 ADRM1 RRAGD MCRIP2 MRPS30 RAB3IL1 TMEM33 TMEM11 ARC XBP1 FAU ZNF669 NEDD4L LY6K
TM4SF1 ARF4 PTRH2 BOD1 M6PR TM2D3 VMA21 TP53RK INF2 SPOP HRNR NOP16 DNPEP FXR2 TSLP RPS7 RCL1 ZFAND2A RNF41 SF3B2 CSF2 EMC1 C8orf82 TIMM50 AXIN1
CLPB ABHD14B CCDC86 CHIC2 ADAMTS17 VSIG2 NEURL1 YRDC CCDC148 CMTM8 PHLDA3 GSR CXCL3 MSX1 SRP72 SMOX HSP90AB1 RPL10L NFKBIL1 BFAR GREB1 IMPDH2 HINT1 TRMT61A TOM1
FKBP15 SEC13 PLIN2 UBALD1 VPS37B NECAP2 ING1 SMURF1 HLA-C CYTH2 SPANXA1 CDADC1 BBS7 GSTO1 RPS15 ACD GNL3 OLAH BTG1 RPL14 GRB10 RRP9 PSMA7 HPS1 KLHL24
PPP1R18 ADIPOR1 RALA BNIP3 PRKAB2 RPS15A PATL1 MXI1 GLRX MLXIP TXNRD1 HDAC5 FBXO22 ARFGAP1 ZNF296 BRD4 NFKBIB RPL28 TRAF4 BEND7 TWNK RPS17 SLC41A3 NDUFA6 NCK2
CAMTA1 CLDN1 MRPS5 HPCAL1 ETV5 CT83 NUS1 TEAD4 LRATD2 ATG13 NUDT4 TNFRSF10B PER1 TOX4 TBC1D22B DGKD ATG3 HMOX1 HIC2 B2M CAPN15 BNIP1 SLC25A37 TMEM147 PSMA5
TFG KAT5 SLC25A39 PROSER2 TAGLN ATP1A4 PYURF LSM11 RPS27 SOAT1 FN1 FBXO32 STK17A CD164 HECA BET1 HLA-A CTTN TXNL1 ASB1 LAMA1 ZFP36L1 UBE2D2 TLCD5 GSK3A
CD59 CERS2 MAF1 ZNF703 AFTPH ATG12 SLC39A14 MED13L SSRP1 DNAAF2 MCFD2 LPXN GBP1 KLF16 RNF19B NACA2 C8orf33 C1orf50 HMGXB3 PDCD2L LETM2 BCL2 PPP1R2B MEF2D SUCO
PAWR BMP2 CCT5 SLC30A1 GTPBP2 GABARAP GTPBP1 APMAP UBXN2B ERO1B PPA1 EMD PLCXD2 ZNF207 ATP6V1G1 NXT1 NTMT1 RPL23A BROX ZNF550 SCAMP2 CCDC9 GNG12 PMF1-BGLAP THOC5
PSMB2 GABARAPL1 ST3GAL6 MED15 RPS16 PTGS2 OSBP2 CELF1 SERPINB2 ZCCHC7 PPIH KLF11 CCN3 SZRD1 FGF13 TAF9 PHGDH SEC14L2 ZFAND5 RND3 CAMK2D ACBD3 IL1RAP SH3GL1 BTG3
TMEM268 TMEM158 BCAR3 DRAM1 SLAIN2 SMAP1 SLC25A19 VAT1 EMP3 RNF38 MECP2 MED30 ZNF473 POLR3E PPP2CB DOK5 MYO5B CPEB2 SIAH2 SPANXA2 IL11 IGSF8 EEF1G SAMD4A ACOT9
NRIP3 RFTN1 RFK IL6R CKS1B TMEM198 WDFY1 YY1AP1 RPL35A ACTN2 KLHL42 ST3GAL1 MYO19 TMEM14C SURF4 MAP2K1 QSOX1 PTHLH APLP2 OSTC NDUFAF2 BIRC2 CASK DAZAP2 XAGE1A
MT1H HOOK2 LPP ATP6V0E1 DCAF17 LAMC1 SMIM26 ATG14 CXXC1 GOLT1A SAMD4B TPM2 NIPAL4 PTPRF MITF ZNF524 NPM3 KRT18 UTP4 CLIC4 TFE3 ZNF622 DDOST SRI USP48
RPS23 MFAP5 EXOSC5 ZMAT3 FAM168B RNF181 TSSC4 CD274 ANKRD37 COA6 SFT2D1 PSMB7 GOSR2 GFPT1 SERBP1 WBP11 RAB11FIP5 SAP18 NKX2-5 CNBP SPAG9 SDHD NDUFA12 CHST10 MTMR14
HNRNPC RAB11A S100P SERINC3 FLYWCH1 WDR45B PTF1A NOAZFP WIPI2 KPNA4 NDUFAB1 JMY SNRPD2 SELENOS EAF1 NIPAL3 PER2 PNO1 COPS3 SERPINB8 NSMF DHX34 PA2G4 KLF15 CT45A10
SAP30 CCL4 LRRC59 KLHL21 RPP40 PLEC EIF5A2 FGF5 TMEM123 SLC25A25 RPS21 STK26 ELOA RWDD1 RNASE7 IL23A SLAMF7 EPC1 SPRY2 RPL18 KBTBD2 PALLD SGTB DLGAP4 RPL17-C18orf32
PSME1 ITPRIP MRPL54 KDM7A PCIF1 SH2B3 MMGT1 LACC1 SNX11 YTHDF1 NXN AVL9 PLOD3 SP100 AGPAT5 KLHL11 RGS16 TMBIM1 ZNF410 FAM241B BAG2 USP32 ACTN1 RPAIN SNX30
SH3BGRL3 PIP4P2 ARID5A SMG7 DPH2 TSR1 ANOS1 RP9 RUSC2 UBFD1 MRPL37 TRAF1 NDUFS3 QRFPR ARG2 HSPD1 RPN2 RPS3 TLE3 FOXK1 CARNMT1 ANKH NR1D2 TAF13 LENG1
PTPRH EIF3C KHDRBS1 ERGIC3 CBARP PTGES3L-AARSD1 SLCO4A1 SLC7A8 CDK7 ETNK1 GPAT3 ZMYND19 SLC19A2 VEGFA HDAC9 MRPL32 PLEKHM2 ARHGEF18 NFKB1 LPIN2 MSX2 NRG1 UBE2E2 SERAC1 SLC9B2
MCUR1 DNAJC24 PIP4P1 BTN3A3 DUSP5 PRKRA RPL35 YAF2 SMPD1 YIF1A RPIA GDNF PRMT5 ARAP2 COQ10B GNL2 COG3 ETF1 IL1A RTRAF PRELID1 RIPK2 VASP MIMS1 PRXL2C
UTP25 DEDD2 UBXN1 MANBAL FERMT2 MOGAT1 GRK6 STK40 TMEM161B RSRP1 DHRS7 NME1 DCP1A PCBP1 WHAMM BOP1 GTF3C2 LYRM4 MMP10 PLEKHF1 SLC5A6 KLF5 NIPAL1 PTS CREBBP
ALDH18A1 GDPD5 MRPS2 FBXO25 UTP14A HSF1 DNAJA2 CAMLG EFNB1 RTN4 CLINT1 FBXO7 RBM42 NBR1 LRRFIP1 EGLN2 WASF2 ARMC10 LRRC42 RPL36A-HNRNPH2 UBE2D4 FBXO17 MRPL15 RPS19BP1 ZFR
SLC25A33 RPL34 SYS1 MGLL TMEM64 ANKRD10 YIPF4 GTF2H1 DUSP11 NUDT11 ZNF697 SLC1A4 PARVA LDHB ARL5B SGF29 ORMDL1 NPC2 SEC11C ZNF81 IL20RB KISS1 SLC38A1 EVA1A CST7
ARHGEF28 IL6 KHSRP PDIA3 NPPB UHRF2 NELFA FDX1 NDFIP2 SLC35B1 MRPL21 ISCU CSGALNACT2 MAPK8 DPH7 SLC43A3 ALOXE3 YPEL2 UQCRHL HUS1 CCDC107 PLCB1 PI4K2A SUPT4H1 PLEKHF2
PCGF1 ESRP1 TLE1 GPR137B SLC16A6 ACBD6 UBASH3B SFSWAP RPL27 CRLS1 BUB3 CCNQ PEBP1 SCAF8 FANCE METTL5 GRINA ZNF582 FOXO3 EIF4A2 EIF3I TYRO3 CSNK2A2 MTCH2 CTSC
RNF44 DYRK3 SPANXB1 RBFOX2 SPRYD7 CORO7-PAM16 HIPK1 RHBDD1 PPP1R14C COX10 RGS10 MYL12A ZNF547 TIMM44 CMC2 CSRNP1 PAQR3 CHMP4C TGFBRAP1 WWTR1 SRPRB EOGT GTPBP6 PSMA2 RESF1
NGF GMEB1 NKAP ROBO3 GAB2 ZNF496 GABARAPL2 TBPL1 ID4 OLIG2 NCF2 GRPEL2 STOM LRRC58 GGA1 GCH1 TSEN15 RBM15 JDP2 SRPX NDUFV2 NSMAF IFNGR1 KRT34 ZNF787
ROBO4 EPAS1 KITLG IGF2R TPM4 ITPK1 NCS1 TRIML2 GPD1L FSD1L ATP6V1B2 ETS1 MRNIP RPS20 CALML4 AK1 SLCO5A1 SH3RF1 AMMECR1L RPS26 TJP1 EPC2 TERF2 TNIP1 NFKBIZ
KCNQ5 ARRDC2 EMC4 DNAJB9 FAM24B APEX1 IL1RAPL1 NLRP3 ZDHHC9 MRPS24 CALD1 CCDC124 NFAT5 TREM2 POLR1B MYH16 C5orf34 NT5DC4 PPP1R1C RNF115 INPP1 SUSD6 TTC9B WWC1 CPEB4
UQCRC2 SAV1 SLAMF9 LRPPRC ESCO1 DDX49 SLC7A2 CRTC3 PRRC1 SLC25A4 TSG101 EZR NSUN4 HCCS ZFP69B GATAD1 DIAPH2 FGF18 DMWD PLEKHO1 RNF10 BDNF GBA2 WDR33 GPT2
HSBP1 AP4B1 SIN3B ZNF710 PLSCR1 PSMA1 CHMP2B LRRC37B SETDB1 KDSR RRAGB TMEM126A MRPS18C STK32C TMEM87A SHPRH DUSP10 LARP1 RAPH1 DELE1 RIOX2 APP S100A9 AURKAIP1 RFFL
ZNF841 GPBP1L1 AVEN WASL PFKFB3 FOXJ3 SNAPC2 LEF1 DDX10 TCEA1 MICA RPF2 SYNE3 SRP68 ANAPC1 COPB1 VPS37C MFSD1 FRG1 TENT5C ARL8B BTBD10 TMEM258 RPL30 PAK1IP1
RRAGC PRKCE TRPV2 FURIN CECR2 NFX1 SMIM29

Decreased expression (1305):
DHRS2, TUBB4B, MAGED1, CLPTM1L, HSPA1A, DTYMK, HSPB1, JPT1, REXO2, MFAP2, TMSB4X, TPM1, RRM2, MRPL30, TUBA3C, CENPM, PDXK, DYNLL1, PDZD2, BIRC5, TACC3, HNRNPD, UBE2C, STMN1, TRAPPC1,
EDN2, CRYAB, FES, FUS, CAVIN1, RABAC1, FADS2, MVP, DLGAP5, XPO1, FADD, SERPINH1, FOXS1, NPLOC4, CNPY4, ASL, MCM3, NDUFAF8, TNNI3, CYBC1, ATOX1, RAB34, POLR2L, TMEM9, AURKA,
NDUFB7, ZNHIT1, COL1A1, CXCL14, GSDMD, UBB, CDKN3, STEAP3, MYL6, MAGED4B, CHMP6, SYNPO, EIF5AL1, EHBP1L1, GADD45B, PAQR4, CLDN4, ARHGEF40, CALM2, TK1, SOX12, NEDD8, ARHGEF39, CISD3, NDN,
MRPL14, THY1, COX8A, BMP4, BUB1B, CDCA3, PDLIM1, AP1M2, MYL9, NF2, CENPX, PSRC1, C1orf198, TIMM8B, KIF20A, NES, MKI67, ARFRP1, NDUFB10, CENPB, HMGCL, LOXL4, ERG28, MXD3, GLIPR2,
POLA2, IFT22, ARL2, HDGFL2, RBP1, GSN, NME3, MMP24, RAD9A, AP2S1, BCAR1, MARCKSL1, TFDP1, SSC4D, DNAJA1, TUBG1, PKMYT1, LOXL1, ID1, DBNL, PGP, MELK, LRRN1, FXYD6-FXYD2, MICOS10,
LMBR1, ZCCHC24, LAGE3, DIPK1B, ARF5, ASF1B, TUBB6, RBM3, ROGDI, NAA38, TNNT1, LOC112694756, VPS72, VPS28, CPA4, TUBA1B, SDC3, NT5DC2, THAP7, KRT8, COMMD4, LGALS1, FAM50A, GAMT, PIF1,
TOP2A, PPP1CA, CERCAM, WDR18, GSTM4, MLF2, CBX2, CAV1, HAPLN1, GINS2, RUVBL1, OBSL1, CCM2, RAB15, ANAPC15, ANXA6, TEDC2, CCDC24, DOK1, TMEM109, CCT7, MCM6, SNRNP25, NAP1L4, TIMMDC1,
NIPSNAP1, SSNA1, CCND3, TSPAN17, SCD, STUB1, TUBB, AP2M1, TBCD, DHCR24, HIRIP3, WNT6, CDKN2C, SRSF2, SNX17, OLFML3, UQCC3, AP1S1, IGFBP5, IDH2, AGTRAP, RPS29, DNPH1, NTHL1, TMEM37,
TLN1, MKS1, CYB5A, CUEDC2, PPP1R13L, GPC1, HMGN3, PPP1R7, SIVA1, GALK1, MVD, KRT75, PLIN3, PXMP4, DGCR6L, SH3D19, SMAD3, LAMA5, SPATA33, PTOV1, HAUS8, THEM6, MRPS34, SCAND1, FZD2,
SLC33A2, UQCR11, GAS6, MAGED2, MBOAT7, TIPE1, SLC22A17, PRDX1, MED22, WNT11, NUCKS1, SCX, CALM3, CDC20, FOXP1, B3GAT3, HSD17B10, SMAD6, RARRES2, NREP, SCRN2, LAMTOR4, TRIOBP, CIB1, LPCAT3,
TECR, PFDN1, RBM10, EME1, NDUFA11, VCP, WFS1, MRPS7, SRSF7, MOV10, RASA4B, CLU, SERPINB6, MRPS11, SLC35A4, ORAI2, HNRNPAB, SNRPN, BABAM2, SACK1D, CCDC167, CKAP2L, SUV39H1, TRO, ALKBH6,
NPPC, NDUFV3, KCNJ3, LMNB2, SYNGR1, MDK, USP5, NDUFA8, TTF2, NLRX1, UBA1, TIGD5, C1orf122, PGRMC2, CSDC2, PLEKHJ1, MSRB1, SAFB, TBCB, ROMO1, NR2F6, PYCR3, STX10, TPI1, SLC25A1,
FEN1, MRPL57, NAT14, BIN3, PIH1D1, PLPP2, ABCF3, CCNB1, MEA1, RUNX1, PLCD1, CCDC9B, CHD4, KHK, MAPK12, IER3, ATRIP, SAC3D1, NDUFA2, GSTK1, CCNB2, TPGS2, CCND1, POP5, RTL8C,
RNF138, CALR, AURKB, VAMP5, EZHIP, FAM114A1, CDC16, PCYT2, CST3, HDGF, LRIG1, GNAZ, HYAL2, ITGAE, PAFAH1B3, IRF3, OSBPL5, EMC9, HAGHL, SDSL, ATP5PF, KIF22, CAPNS1, PDGFC, RAB7B,
TMEM160, NNMT, PCOLCE, CHST12, PHLDB1, KIF2C, FHOD1, PBK, TGM1, SFPQ, TGFBI, DAG1, SLC39A13, COL16A1, RASSF7, AHNAK2, CENPA, UBE2L3, RAB8A, CRIP2, HJURP, RNF187, FIS1, KANK2, PCLO,
WASHC5, EIF4G2, ADORA1, FASN, PIMREG, PPIL2, IFT43, KRT80, REEP2, P3H1, LMNA, SIPA1, DYNLT1, TAF15, LMCD1, PRDX2, RRP36, AP2A1, UBL4A, GLO1, KLC4, PLK1, CENPF, PTK7, TP53INP2,
PITPNM1, MCM5, DYSF, SPTAN1, SLC12A7, PWWP3A, TWF2, SDF2L1, CCDC102A, CACFD1, ANKRD52, P3H4, FAHD2B, USP9X, MMACHC, PMM1, UNC13D, CALM1, BCKDK, HMGCS1, SPG7, PIKFYVE, ERBB2, CSE1L, DNAJC8,
TMPO, RHOF, FOXO6, NUDT18, EWSR1, HINT2, ZDHHC12, ANP32A, BRICD5, CYREN, PRR11, NOL12, NDUFS2, POLD1, DNAJB1, PSPH, FDFT1, RAB26, RAP2B, JMJD7-PLA2G4B, COA3, FANCD2, KIFC1, GINS4, DUS2,
PSMC3, SERTAD3, STAB1, S100A2, TMEM132A, SEMA3F, A1BG, CCDC80, CTSH, SLC2A6, BRAT1, PLCXD1, GKN1, FAAP20, HRCT1, BMS1, SPIRE2, SPACA6, TAF6, CLIC3, UTP18, ENHO, APEH, LDLRAD4, TCF19,
KIF4A, RNPEP, CARHSP1, PLAC8, DHRS4, ECH1, MOB3B, GPR162, EDF1, MRPL40, HCFC1R1, GLI2, MAB21L4, ANP32E, SPPL2A, PRPF8, THOP1, MVB12A, ABLIM1, MRPL20, EHD2, FSCN1, EVL, NAGLU, NT5C,
TRAIP, PMEPA1, POLR3H, PNKP, INTS11, PRKCA, SKA1, METRN, NUDT16L1, OXLD1, SOX18, LHPP, KREMEN2, RPS14, CDCA4, STMP1, HNRNPA3, IMPA2, SERTAD4, TNNT2, COX5B, POLR3K, SDC1, EEF1A2, NDUFA9,
FAAP24, ARHGEF25, CKB, ACKR3, QSER1, NT5C3B, GLS2, PLCB3, EPHB3, ENC1, CDK2AP2, MAP7D1, KIF18B, GNAI2, NDUFA7, CHST14, HNRNPA2B1, SUN2, PTMS, PDLIM7, XRCC6, GALNT17, RASGRP2, DNAJC11, TCEA2,
CMAS, L1CAM, CIRBP, ALDH3B1, DNAJC5, AHNAK, ACTR1B, RIMS3, SREBF1, MYRF, PRAF2, CCS, MYL2, MAT2A, UQCRQ, PPOX, USB1, CASTOR1, KDM1A, B9D1, RNASEH2A, DNAJC9, NUDC, METTL26, IFI27L2,
AURKC, HEXIM1, ARF3, PNKD, PRMT2, HSD17B4, NRM, CDCA8, CLSTN3, MRM2, ANKRD9, ST3GAL2, CNFN, MTG1, TMSB15B, ACTR1A, CCDC137, TUBA4A, ABHD11, CCDC152, MAPKAP1, TRA2B, KCNN4, RNF26, NUP62,
ARL17B, HMCES, C1QTNF2, C12orf57, CBY1, DGCR8, MSRB2, SCARA3, QPRT, TUBB4A, AKIP1, LDLRAP1, UCP2, SUOX, AP4M1, MUC1, ADD1, BRD3OS, PMPCA, PRAME, BOK, POC1A, ANAPC11, SLC38A10, HMGB2,
BEX3, MINDY4, KEAP1, ARL3, APLP1, COQ9, DDX19A, PGK1, APH1B, NDST1, MED24, ETFB, SELENOO, GTF3C1, LCTL, CDC25C, CCNF, MYH10, PDCD7, FOLR2, RBM8A, ACOT7, NDUFS7, MUSK, LINC02762,
VPS16, MFN1, ZMYM3, SOX4, P4HTM, JPT2, ZBTB42, ANO10, C21orf58, GGTLC2, MED16, HR, NCSTN, ATP5IF1, TGFB1I1, TCTN2, CKAP4, PSKH1, CXXC5, POLD4, CPT2, MCL1, AKR7A2, OPLAH, UBE2L6,
SFXN3, BCL2L12, FIBCD1, DDIT4, HMGB3, MN1, YWHAH, AK5, ERBIN, FBXL15, CDK5, TMEM250, SLC25A10, MAN1B1, ANXA8L1, PXMP2, MGMT, GRWD1, CALB2, NLGN2, EIF4EBP2, CUEDC1, CPSF2, BUB1, DECR2,
HSD11B1L, PRPF31, ALPK2, CDCA2, ANO8, SRSF3, EID1, PARK7, TOR1AIP2, ARLN, INTS5, NDRG3, LFNG, HNRNPM, SRSF5, CDK4, HGH1, SCO2, NUSAP1, ENDOV, CDK5R2, NDUFAF3, ELOVL1, DNMT1, LSR,
LAMTOR2, TIMM17B, SEPTIN2, KLHL25, PFN2, ANLN, PEF1, SGCB, DCTN2, PPP4C, C1QL1, POLR2F, S100A4, VPS39, AP1M1, TRAPPC3, SPTB, FBXO2, MAP2K2, JMJD4, UQCR10, TIMM10, MMP14, PTP4A3, RECQL5,
HNRNPH1, PHKG2, ESPL1, DDAH2, COG4, PDK2, SLC25A29, TMEM121, P3H3, FAM111A, SEMA3B, ANO2, CAMK2N2, NDUFS8, SLC26A6, PODNL1, LRRC14, FSD1, VDAC3, SIGIRR, FUOM, HSP90AA1, AARD, SFI1, CBX5,
PPP1R9B, NUDT8, UACA, MCM7, EMID1, SKA2, MGME1, ZNF404, APBB1, SPC24, HSPBP1, CDC25B, ARPIN-AP3S2, PPDPF, TNS3, MRPL52, FKBP1B, PGAM4, LSM7, UBE2J2, RRP7A, ID3, PRR5L, PAF1, GGA3,
STK25, WNT5B, ZCCHC17, RBM14-RBM4, HMGB1, RAB11FIP4, YWHAQ, SALL2, GPX1, FBXO9, PRMT2IP, CHURC1-FNTB, MYL6B, CHST6, EEFSEC, FDPS, HIF1AN, RANGAP1, C1QTNF12, RASSF4, DALRD3, DPYSL3, TSPAN4, IRF2BPL, COMMD3,
ECI1, PINK1, TPX2, ATP5MC1, YWHAG, UBTF, SSH3, EVI5L, GNAS, ZNF789, PARP2, ALDH16A1, KPTN, OGDH, MRC2, TSPAN31, FANCA, TUBA1A, PRKD2, NFIB, CAMK1, NAT9, YPEL1, MAVS, GRIPAP1,
HMMR, TMEM271, ARL4C, MOGS, ASPSCR1, PLAT, GPRC5A, HOXA7, NEIL3, PAPSS1, ICMT, TEDC1, PPID, SERPING1, TSTD1, SNX21, PEX14, MAPK1IP1L, SHOC1, PPME1, FAR1, SAMD11, ARPC1B, KRIT1, PEX10,
C11orf71, OCEL1, MIEF2, GXYLT2, HYLS1, VOPP1, NONO, ATP5F1D, CYB5B, HNRNPK, KLHL22, ANKRD2, ORAI3, HES6, ARSI, NDUFS6, NEURL1B, PON2, PLEKHG2, ZNF467, CADM3, ZNF749, RNASEH2C, GSTZ1, TGFB2,
MYD88, SOCS1, SDR39U1, ASMTL, DSN1, PIK3R3, GTF3C5, CLSPN, PARVG, PRR36, CREB3L1, NCOA5, MMP23B, CREB3L4, PYM1, TPGS1, PBXIP1, N4BP1, PAFAH1B2, WDHD1, ARPC1A, CHAF1A, NPRL3, NDUFV1, INO80E,
MTFR2, GNB1L, ZWILCH, FSTL1, ESYT1, PPP3CB, ATP5MF, TSPAN9, FLOT2, RHOB, ARL4D, PHF23, CCDC28B, NGEF, C1orf53, MPP2, STK11, HSPA4, PRICKLE2, MRPL12, DHCR7, CANT1, PAOX, AP5B1, TRMT2A,
CTSL, AAMDC, TMEM223, FASTK, HDAC2, SOAT2, HMX2, TRMU, FAHD2A, TAFA5, TCEAL2, IQSEC2, ERI3, CDCA5, CYB561, CRABP2, TRADD, CTNND1, KIF11, MSMO1, DOC2A, IGFBP6, ACO1, CPA5, CDC123,
JOSD2, HSD17B7, PHAX, KLC1, LEMD2, CSTF3, BIRC7, PCED1A, SHCBP1, TMEM205, POLR2B, SLC50A1, PDGFRB, MAP2K5, CAPZA1, UROS, DDX3X, ELFN1, RHOBTB1, GTSE1, SLC29A4, FAM193B, CBX3, ECI2, PYGO2,
ANXA10, MED25, PHETA2, TRIP13, TOP3B, FRMD8, CPNE1, NCAPH2, ELOB, PCSK7, WDR73, E2F2, CPNE2, VPS29, TRPC4AP, PFKFB4, LDHA, C19orf33, BABAM1, MANBA, FTSJ3, ACAA2, DGCR2, MRFAP1, PCDHB5,
SYT12, WDR46, FAM234A, TCF25, SIX5, ARHGEF17, CRLF1, B4GAT1, POLR2E, HNRNPH3, ATP5F1E, KNSTRN, ADCK5, C4orf46, TMEM134, MOCS3, ARL6IP1, CTXN1, BLACAT1, FAM229B, HSPE1, SMOC1, CDK5RAP3, NCAPD2, CALU,
STRA6, MTA3, NUDT6, ALDH6A1, FAM120B, SRSF9, ZMPSTE24, ECHS1, TELO2, ADGRD1, CBX7, CKLF, CDK1, AXL, MYPOP, RTKN, TYK2, MEIS3, SPSB2, ELFN2, KIAA0319L, SEM1, NAA40, STAT2, NANOS1,
TGFB1, HSPA1B, RBBP7, CNOT11, TIAM2, JPH3, OGDHL, DCTN3, RPL39L, HIKESHI, PHF10, NAGA, C6orf15, REEP6, LRRN2, FNDC4, UQCC1, ACAD9, VARS2, MRPL24, CUL9, GDF11, MTHFD1, VPS35, SLC29A2,
PITPNA, STRADA, RNF43, RBBP4, LAYN, RCAN2, PMVK, MAGED4, DERPC, C1QTNF6, NDUFA3, POLR2J, CRELD2, RASGEF1C, HOXC11, OIP5, HEXIM2, IGSF9, KIF2A, RPN1, PXDN, SYTL1, PDGFB, TSPAN10, IPO8,
RMND5B, C2orf68, GSTA4, PARVB, PSMC5, RBL1, KRT14, CCDC74B, COL5A1, PTRHD1, ASAH1, DCHS1, SARS2, RASGRF1, CCNA2, CACNB3, KIF23, SPEG, JMJD8, RHBDL3, ZNF599, IFITM3, AFG3L2, KTN1, VAMP8,
TARBP2, ARMC7, FOXRED2, ING4, SPAG5, POLR1A, SRR, EID2B, ALDH3A2, LACTB, FAM20C, CMTR1, EIF4A3, DENND10, TREX1, SLC12A5, MSTO1, SNRPA1, PRKDC, APOBEC3B, HSD17B8, PANK3, DUSP28, PSMD1, PIP4K2B,
RHOQ, USP22, GCC1, MSLN, TMEM203, EPHB2, RANBP3, MCAM, DPP3, PCTP, CKS2, TCF7L1, HRAS, SEMA7A, TRAPPC6A, HPS6, DBI, RABL3, PTTG1, TRA2A, YWHAE, CDC6, SGCA, TTC1, SLC35E2B,
EPHB6, CYP24A1, LRPAP1, LUC7L3, ABCD4, SMC5, PSMB5, NCAM1, SMCHD1, STARD8, HRH3, ZBED11, ESCO2, PSPC1, COPS6, VXN, MYEOV, KLHDC3, NDUFB1, ACAA1, POLD2, IDI1, PTMA, SIRT3, TACO1,
COPS9, HSH2D, PNPLA6, HNRNPH2, DBN1, RFC2, IRS1, LEMD1, LNP1, LMO1, WDTC1, ZXDB, PDK3, GLI3, METTL22, TSPAN3, TUBB2B, PACSIN3, ZNF326, CADM4, ITGA7, CBR1, FANCF, RBL2, YIF1B,
NMU, ADCK1, NRDC, PRMT6, LRSAM1, AP3M1, DDX11, CYB561A3, PLAC9, CDA, STARD10, TP53I3, CNN3, BRCA1, IPO13, KCNIP3, AMDHD2, FOSL2, INPP5J, SOS1, PHYHD1, PLXNB2, CCHCR1, THRB, TTLL1,
CFAP58, VAC14, MICALL2, NANOS3, SRSF6, UCK1, EXOC3, CEP55, THRA, NSF, DHX57, ALDH7A1, HOXB13, TXNDC11, SGSM3, ARHGAP29, SYNGR3, CENPE, MYORG, SCN1B, SNX7, WBP1, HSPB2, TMEM14A, SLC25A23,
POLD3, COL18A1, INTS4, L3MBTL2, UBE2Z

Gene list: BD-73-TX58_10uM
Dose=10uM, 5-Aminoquinolin-8-Ol, Apoptosis Inducers;Proteasome Inhibitors;NF-kappaB (NFKB) Activation Inhibitors targeting PSMB5, NFKB1, NFKB2, PSMA1, PSMA2, PSMA3, PSMA4, PSMA5, PSMA6, PSMA7, PSMB1, PSMB2, PSMB3, PSMB4, PSMB6, PSMB7, PSMB8, PSMB9, PSMB10, PSMC3, PSMC5, PSMD1, PSMD2, PSMD3, PSMD4, PSMD7, PSMD8, PSMD11, PSMD13, PSMB11, PSMA8 (Novartis, 416002)
Link: https://pubchem.ncbi.nlm.nih.gov/compound/416002
